Organism: Homo sapiens
Source: Enrichr library MCF7 Perturbations from GEO
Set type: genes differentially expressed in MCF7 cells after a perturbation
Resource: http://www.ncbi.nlm.nih.gov/geo/

Up-regulated or higher (400):
ABCE1, ABRACL, ACTL6A, ACTR3, ADNP, AIDA, AK3, AMZ2, ANP32A, ANXA7, ARL6IP5, ARL8B, ARMC1, ARPC1B, ARPP19, ASAH1, ASNSD1, ASS1, ATF4, ATP5F1E, ATP5MC3, ATP5PF, ATP5PO, ATP6AP1, ATP6AP2,
AZIN1, BAG3, BASP1, BAZ1A, BEX3, BOD1, BTBD1, BTG1, BZW1, C1QBP, CAPN7, CAPZA2, CBX1, CBX3, CCDC6, CCNC, CCND1, CCNG1, CCNI, CCT2, CD164, CD24, CDC26, CDIPT, CEBPB,
CHCHD1, CHCHD2, CHMP2B, CIAO2A, CMC1, CMPK1, CMTR2, COMMD6, COMMD8, COX7B, COXFA4, CRNDE, CRY1, CRYZ, CS, CSE1L, CTSH, CYP1B1, CYP51A1, DCPH1, DCTPP1, DDIT4, DDOST, DDX21, DDX5,
DECR1, DEK, DHX40, DLD, DNAAF2, DPM1, DYNC1I2, DYNLL1, E2F8, EAF1, EBAG9, EBPL, EEF1A2, EEF1B2, EEF2, EEIG2, EID1, EIF1B, EIF2A, EIF3M, EIF4A2, EIF4B, ELOC, EMC2, ENOPH1,
ERH, ERP29, ESRP1, ETFA, FAM199X, FAM220A, FMR1, FNBP1L, FTH1P5, FYTTD1, FZD6, GABARAPL2, GARS1, GAS5, GCH1, GCSHP5, GDI2, GGH, GMFB, GNAI3, GNG10, GOLPH3, GSKIP, GTF2IP1, GTPBP4,
H2AC6, H2BC12, H2BC5, HADHB, HAT1, HDGFL3, HIF1A, HIKESHI, HMGN3, HMGN4, HNRNPA2B1, HNRNPH1, HNRNPH2, HNRNPK, HSCB, HSP90AA1, HSPA1A, HSPE1, HSPH1, ID3, IER2, IER3, IER5, INTS13, IRAK1,
IRF2BPL, IRS1, ISCU, ISOC1, ITGAE, ITGAV, ITM2B, KIAA1191, KIF5B, KPNA2, KRT10, KTN1, LAMTOR1, LAMTOR5, LAPTM4B, LGALS1, LINC01003, LMNB1, LOC100129361, LOC728613, LOC728825, LRATD2, LRR1, LSM1, LSM5,
LTA4H, LTAP1, LXN, LYPLA1, MAL2, MAT2B, MDK, ME1, MELK, MEST, METTL5, METTL9, MICU2, MKNK2, MMADHC, MORF4, MORF4L1, MPLKIP, MRPL32, MRPL33, MRPL36, MRPL42, MRPL53, MRPS21, MRPS24,
MRPS27, MT-ND6, MTCH1, MTHFD2, MTPN, NAA50, NAP1L1, NBN, NCKAP1, NCOA3, NCOA4, NDUFA1, NDUFB5, NDUFC1, NEDD8, NEK7, NELFCD, NET1, NHP2, NIPSNAP2, NMD3, NME4, NOL11, NPTN, NRAS,
NUCLEOLIN, OCIAD2, ODC1, PABPC3, PAPSS1, PCNP, PDCD10, PDCL3P4, PEDS1-UBE2V1, PFDN4, PHB2, PLEKHF2, PLK2, PNMA1, PNRC1, POLE3, PPA1, PPM1B, PPM1D, PPP1CB, PPP1CC, PPP3CA, PRDX5, PRKAR1A, PRMT6,
PSMA1, PSMA4, PSMC6, PSMD10, PTGES3, PTP4A1, PUM1, RAB18, RAB5A, RAB6C, RACGAP1, RAD21, RAP1B, RAP2C, RASEF, RBBP7, RCN2, RDX, RHOC, RND3, RNF11, RNF114, RNPEP, ROBO1, RPL22,
RPL22L1, RPL36, RPL36AL, RPL4, RPL5, RPL6, RPL7, RPL7L1, RPN1, RPN2, RPS13, RPS14P3, RPS27L, RPS6KB1, RPS8, RPS9, RRAGA, RRM2B, RTN4, S100A11, SAT1, SCD, SCOC, SCP2, SEC11A,
SEC23A, SEC23B, SEC61B, SELENOF, SEPHS2, SERINC1, SF3B1, SH3BGRL, SKA2, SLC25A43, SLC25A46, SLC25A6, SMAP1, SMG1P5, SMG8, SMIM15, SMIM26, SNHG19, SNHG32, SNRPA1, SNRPB2, SNRPE, SNX17, SPPL2A, SPTLC1,
SSB, SSR2, STAM, STARD7, STK26, STRAP, STXBP3, SUCLA2, SUCO, SULF2, SUMO2, SYPL1, TAF7, TARS1, TATDN1, TBCA, TBCB, TBK1, TCEA1, TDP2, THOC7, THUMPD1, TM2D3, TM9SF2, TMBIM6,
TMED2, TMED7, TMEM123, TMEM126A, TMEM135, TMEM14A, TMEM14B, TMEM167A, TMEM64, TMOD3, TMX1, TOMM5, TOMM7, TOP1, TOP2B, TPBG, TRAM1, TRIM37, TSPYL1, TSPYL4, TUBD1, TXNDC9, UBA2, UBE2E3, UBL3,
UBP1, UGP2, UNG, UQCRB, USP32, USP32P2, USP8, VAMP7, WSB2, XPOT, YES1, YME1L1, YTHDF3, YWHAG, YWHAZ, ZC3H15, ZCRB1, ZDHHC20, ZFAND1, ZFAS1, ZMPSTE24, ZNF146, ZNF217, ZNG1A, ZNG1F

Down-regulated or lower (199):
ACTB, ACTG1, ADRM1, AGR2, AGR3, ALDOA, ANAPC11, AP2S1, APPBP2, BLVRB, BUB3, C19orf33, CA2, CALM2, CAV1, CD9, CDC20, CDH1, CDK1, CDK2AP1, CDK5RAP3, CDKN1B, CDKN3, CELSR2, CEP15,
CFL1, CKS2, CXCL12, DAD1, DCAF6, DDX39A, DDX47, DYNC2I2, DYNLL2, EDF1, EEF1A1, EEF1A1P9, EFHD1, EIF3D, EIF4A1, EMP2, FAU, FDPS, FEN1, GAPDH, GATA3, GLA, GNAS, GNL3, GPRC5A,
GSTM3, H2AC19, H2AJ, H2AZ1, H3-3B, H3P6, HINT2, HMGB2, HMGN2, HNRNPA1P10, HNRNPA3, HNRNPF, HSPA5, HSPB1, IDI1, KIF20A, KRT18, KRT8, LDOC1, LGALS3, LINC00992, LPCAT1, MARCKSL1, MCM2, MGP,
MICA, MIF, MIR1244-3, MLPH, MT-ATP6, MT-CO1, MT-CO2, MT-ND2, MT-ND3, MT-ND4, MT1HL1, MT2A, MYL12A, MYL12B, MYO5C, NANS, NBPF14, NBPF9, NDUFAB1, NDUFS6, NGRN, NME1, NOP10, NPIPB5, NPM1,
NUCKS1, P4HB, PAPSS2, PKD1P1, POLR3K, PPIA, PPP1CA, PPP1R7, PRC1, PRDX1, PREX1, PRR11, PRSS23, PSMA6, PSMA7, PSMC1, PSMC3, PSMG2, PTMA, PTMAP5, RAB31, RAB5IF, RAB8A, RAN, RNASEH2A,
RPA3, RPL13, RPL13AP6, RPL18, RPL23A, RPL24, RPL26, RPL27, RPL30, RPL32, RPL36A, RPL39, RPL41, RPL8, RPLP0, RPLP0P6, RPP21, RPS12, RPS14, RPS16, RPS17, RPS18, RPS2, RPS20, RPS24,
RPS26, RPS29, RPS3A, RPS5, RPSA, RRM2, S100A10, S100A14, S100A6, S100P, SCUBE2, SDC4, SELENOW, SERPINA3, SET, SFXN2, SGK3, SLC39A6, SRP9, STC2, STRA13, SYTL2, TCEAL3, TFF1, TK1,
TMSB10, TMSB4X, TPD52L1, TPT1, TRMT5, TSPAN13, TUBA1A, TUBA1B, TUBA1C, TUBB, TUBB3, TUBB4B, TXNDC5, TXNIP, UBA52, UBB, UBC, UBE2C, UBE2S, UBE2T, UGDH, VDAC2, WDR54, XBP1

Set: transfection with siRNA targeting metastasis suppressor CDH2 GSE53668 mcf7:245
Study: GSE53668
